Set: RHEB
Species: Homo sapiens
Database: Harmonizome dataset CM4AI KOLF21J CRISPRi Gene Perturbation Atlas
Description: Ras homolog enriched in brain. This gene is a member of the small GTPase superfamily and encodes a lipid-anchored, cell membrane protein with five repeats of the RAS-related GTP-binding region. This protein is vital in regulation of growth and cell cycle progression due to its role in the insulin/TOR/S6K signaling pathway. The protein has GTPase activity and shuttles between a GDP-bound form and a GTP-bound form, and farnesylation of the protein is required for this activity. Three pseudogenes have been mapped, two on chromosome 10 and one on chromosome 22. [provided by RefSeq, Jul 2008] (NCBI Entrez Gene Database, 6009)
Set type: gene perturbation
Association: gene-gene perturbation associations by differential expression of gene A following perturbation of gene B
Measurement: gene expression by RNA-seq

Increased expression (236):
ENPP6, OSGIN1, RRAD, BLK, OSR2, GSTM5, LRRC53, MTTP, GFAP, MFAP5, C19orf67, CNTNAP4, HGD, PKP1, CD5, EGFLAM, NYAP2, TXLNB, RP1L1, AKR7L, GPR52, OR1A1, PCDHB1, SLC35G5, SHCBP1L,
REN, CLEC14A, THSD1, OIT3, ITIH6, EVPL, STAP1, NPY, SGCA, BTBD19, HRG, BMP1, PRDM16, BRICD5, CXCL1, SFTPB, ZSCAN22, C2orf80, EDDM3A, OXCT2, CPB2, SOWAHB, FOXJ1, LRRC61, HIGD1C,
FAM90A11, CFAP157, PLPP4, CCDC9B, GPAT3, GOLGA6L7, PLG, MCHR1, ROPN1L, FOXN4, WDR64, GARIN1A, MEIOSIN, MUCL3, FAM90A12, SPMAP2L, TMSB15C, REELD1, LOC124903233, RHEX, SMIM43, ACP7, LHFPL7, IQCN, OR52E5,
SPATA22, DAO, NXPE2, PRB3, ACOT1, LIPF, IZUMO4, CATSPERT, FAM153A, SIX1, HRH1, ULBP3, MIA, SLC9A3, GATA6, PRDM7, SDR16C5, LTF, LRRC73, OOSP1, BLNK, FAM186A, C1QTNF8, PRRT4, UPK3B,
GP1BB, MUC13, EGR2, KLK4, TBX1, SERPINI2, KCNV1, MESP1, AMN, TPPP3, FIBIN, SPATA3, CALHM3, APLNR, MR1, HAMP, SLC13A5, OR56A4, EFCAB3, BTNL2, CLRN1, LCN9, NRP1, B4GALNT2, CASQ2,
FAM151A, EOMES, BTG4, GOLGA8M, PDK4, MZB1, GSDMA, PHOX2A, KCNA3, C11orf42, TYR, LMNTD1, IP6K3, ATP10B, DAW1, SLC38A8, SLC38A3, AKR7A3, CSF1R, TRIM7, CHST5, APOB, GLRA1, C5AR2, LPA,
LST1, PPEF2, C2CD2L, ITPKA, FGF17, AQP1, LAMP3, CDCP2, POU5F2, KCNH3, ISX, GREM1, ZNF534, TBC1D28, CD226, ECM1, ZMYND10, KRTAP13-4, NEUROD2, BMX, PSMD4, DNAI1, ADAM21, SEC63, TXN,
SIT1, ADCYAP1R1, SMC6, AP1S1, ZDHHC11, HLA-DRA, TRIP13, ZFAND1, MED31, IFI27, CCDC62, VSTM4, SEC14L4, GGTA1, SGK2, LOXHD1, NFKBIZ, TMEM231, FABP5, ATP11C, GPBP1L1, BICDL2, PCSK4, TSC22D3, PRELP,
MROH6, ACRBP, MYL6, AFP, SARS1, HSPD1, PHF5A, NAA10, PRDM10, PI15, ANKRD29, DLEU7, ZBTB41, TMCC2, ABCA4, COX5A, DVL2, ERICH2, JDP2, DNAJB9, SLC25A53, MCM3, CALU, UBASH3B, NPTN,
HAGHL, FAM111A, RRP9, GPC6, SRSF11, TERT, TRPM4, ZDHHC24, ZNF468, SERPINF2, KLC3

Decreased expression (114):
BLOC1S3, HCST, AKAP14, LTC4S, ALDH1L1, TMEM236, HHAT, MEP1B, THTPA, PRAM1, PAQR6, FADS6, LHX1, NPB, TSHR, MST1R, DNAJB7, LONRF2, MOGAT3, POTEF, C11orf96, PSKH2, UNC5CL, CFAP61, EMID1,
TYMP, MYH3, RGS2, SLC25A34, RTL5, GBX1, UPK1A, TEX261, TRHR, ATP6V1E2, GUCY1A2, GJD3, PGLYRP1, ZFP69B, TBC1D9, ZNF805, SNX24, SSNA1, SYNM, VSTM5, ALPK1, FMO5, RAB20, PARP9, ZNF181,
BMI1, ETFBKMT, UPF2, PDCD11, FAAP24, PRKAA2, DOCK4, LPIN2, TPX2, NRDE2, KLK8, SYTL3, ZNF713, TBC1D5, JADE2, HRH3, ZNF746, LINC02762, TLR3, SPDYE1, MAN2A2, C1orf202, NAP1L1, FSCN3, SUOX,
MNMIP1, STAMBP, NDUFV2, MYO1H, CDK2, ARMC1, INTS1, RLIM, ARMCX1, NOC4L, KCTD12, CHGB, HIF1A, FMNL2, PLIN3, CKAP2L, HSD17B4, CBLL1, CTNNB1, NECAB1, GTF2B, RNF19A, KPNA2, LRRC37A, P2RY14,
TXNL1, STX17, RBPJ, RGS20, ATL1, SEPTIN1, MASP2, PJA1, POFUT3, HK2, ANKRD35, LDLRAP1, LRCH3, UVSSA
